Organism: Mus musculus
Source: Enrichr library TF Perturbations Followed by Expression
Set type: genes differentially expressed after knockdown, knockout, mutation or overexpression of the named gene
Resource: http://www.ncbi.nlm.nih.gov/geo/

Up-regulated or higher (247):
Acot1, Actb, Actg1, Actr3, Anxa1, Apoe, Atp1b3, Atp5f1b, Atp5mc2, Atxn10, B2m, Basp1, Bex1, Bnip3, Brix1, Bst2, Btf3, Btg1, C1qb, C1qbp, C4b, Cacybp, Capzb, Cav1, Ccn2,
Ccnb1, Ccni, Cct2, Cct5, Cct6a, Cd164, Cd52, Cdc20, Cdc42, Cdc50b, Cdt1, Ceacam1, Cfd, Chchd2l2, Cldn3, Cldn8, Clic4, Clk1, Cnmd, Cops3, Coq7, Cox5a, Cox6c, CSN1S2AP, Csn2,
Csrp1, Cst3, Ctnnb1, Ctsh, Cxcl10, Cxcl9, Cyc1, Cyrib, Dazap2, Dcaf13, Dcn, Ddx1, Degs1, Dap3, Ebag9, Eef2, Egln3, Eif3c, Eif3d, Eif3e, Eif3f, Eif3g, Eif3h, Eif3i, Eif4a1,
Eif4b, Eif5a, Emc2, Eppk1, Ero1a, Ets2, F2r, Fads1, Fbl, Gas5, Gbp2, Gbp3, Gdi2, Gdpd3, Gja1, Glycam1, Golph3, Gpx4, Gsta4, H1f0, H2az1, H2bc13, H3f3b, Hnrnpa1, Hnrnpd,
Hsp90aa1, Hsp90ab1, Hspb1, Hspd1, Idh3g, Ifit1, Ifit2, Ifitm3, Igfbp2, Impdh2, Ipo7, Isg15, Isyna1, Itga6, Itm2b, Jchain, Krt18, Krt19, Krt8, Lap3, Lgals3bp, Lgals9, Lrrc59, Ltbp3, Ltf,
Magoh, Mcm6, Mcm7, Mdh2, Med30, Met, Mettl9, Mfge8, Mif, Morf4l1, Mrpl30, Mrto4, MT2A, Nap1l1, Ncald, Ndrg1, Ndufb9, Nedd4, Nedd8, Nfkbia, Nhp2, Myc, Npm1, Nsun2, Nudt4,
Oas2, Oaz1, Pabpc1, Paics, Paip2, Park7, Parp9, Pcbp2, Pdlim3, Pink1, Polr1d, Polr2k, Postn, Ppia, Prdx6, Prmt1, Prtn3, Psma5, Psma6, Psmb8, Psmb9, Psmd12, Psme2, Ptma, Rab25,
Rad21, Ranbp1, Rb1, Rbm3, Rhoq, Rpl11, Rpl13a, Rpl19, Rpl22l1, Rpl23a, Rpl27a, Rpl3, Rpl34, Rpl36al, Rpl36a, Rpl4, Rpl6, Rpl7, Rpl7a, Rpl8, Rplp0, Rps23, Rps5, Rsad2, Rsl1d1, Rtp4,
Ruvbl2, Saa1, Saa2, Samm50, Sap30, Sat1, Selenop, Serp1, Slc15a2, Slc25a5, Slc38a1, Slc38a2, Slc6a15, Slpi, Smarcd2, Smpdl3b, Snhg6, Snrpe, Snu13, Snx17, Stat1, Sub1, Sypl1, Taf9, Tagln2,
Tars1, Tbrg1, Tes, Tfpi2, Tgfb3, Tipin, Tmem176a, Tmem176b, Tmsb4x, Tob1, Topbp1, Trps1, Tuba1a, Tuba1b, Txndc12, Ubald2, Ubr5, Usp18, Vpreb1a, Vps28, Xrcc6

Down-regulated or lower (273):
A2m, Abcg2, Abhd5, Acat1, Acsl5, Akap12, Akt1, Ank1, Anxa4, Anxa5, Ap3s1, Aqp5, Arl6ip5, Arpc2, Atp5mf, Atp5mk, Atp6ap1, Atp6v1c2, Atp6v1f, Atp6v1g1, Aup1, Bag1, Bhlhe40, Bid, Brk1,
C1qa, Calm1, Calr, Calu, Capg, Capza1, Capza2, Cat, Ccdc142, Ccnb1ip1, Ccng1, Cct7, Cd14, Cd9, Cdkn2b, Cebpb, Chchd4, Chn2, Chordc1, Cidea, Cldn10, Clu, Cmas, Cnbp, Col18a1,
Col4a1, Col6a3, Col9a1, Comp, Coxfa4, Cpe, Creg1, Crip1, Csn1s1, CSN1S2BP, Csn3, Ctps1, Ctsc, Ctsd, Ctsl, Cul1, Ddit4, Dnajc8, Dusp6, Dynll1, Eef1g, Egr1, Ei24, Ell2, Elob,
Emc3, Emg1, Emp1, Epcam, Eras, Etfrf1, Etnk1, F13a1, Fabp3, Fam3c, Fasn, Fblim1, Fbln2, Fkbp9, Fn1, Folr1, Fth1, G0s2, Gadd45a, Gars1, Gldc, Cycs, Gng12, Golga7, Gpnmb,
Gpx1, Hibadh, Hk2, Hnrnpa2b1, Hnrnpf, Homer2, Hp, Hsd17b4, Hsp90b1, Hspa5, Htra2, Id2, Idi1, Ier3, Igf2r, Igfbp3, Irx2, Jagn1, Kcnn4, Kdelr1, Klk1, Klk6, Kpna2, Kras, Krt79,
Lamp1, Ldhb, Lgals1, Lgals3, Lilrb4a, Lpo, Lrg1, Lrrc58, Lsm3, Lsm8, Luc7l2, M6pr, Mad2l1, Manf, Marcks, Mat2a, Mcfd2, Mdfic, Mgp, Mgst1, Mlec, Mlf2, Mmp12, Mogs, Mrps35,
Pip, Mtap, Psap, Mtm1, Mtpn, Muc15, Mucl1, Mycbp2, Myl6, Ndfip1, Ndufa2, Ndufa5, Ndufa9, Ndufb10, Ndufb2, Ndufs2, Ndufv2, Niban2, Nme2, Nop10, Nop2, Nucb2, Pcbp1, Pdcd4, Pdia3,
Pgd, Pglyrp1, Phb2, Phlda1, Pigr, Pkm, Pla2g7, Pnrc2, Ppib, Ppp4r2, Prdx1, Ptcd3, Pygl, Rab7, Rack1, Rbck1, Rbp1, Reep6, Rhob, Rmnd5a, Rnf149, Romo1, Rpa3, Rpia, Rpl31,
Rpl35, Rplp2, Rpn1, Rps10, Rps11, Rps12, Rps15a, Rps20, Rps27l, Rps3, Rps6ka1, Rps8, Rrm2, Rtn3, S100a4, S100a6, Scarb2, Sdc1, Sec11c, Sec13, Sec61a1, Sem1, Serbp1, Serpine2, Sftpd,
Sgk1, Spp1, Shf, Siva1, Skap2, Slc12a2, Slc29a1, Slc3a2, Slc7a5, Snord47, Snrnp27, Snrpg, Xdh, Spcs3, Sptan1, Srrm2, Ssbp1, Ssr3, Sulf2, Tax1bp1, Tbca, Thrsp, Timcc, Tkt, Tma7,
Tmem165, Tmsb10, Tnc, Tnfrsf1a, Tomm6, Top1, Lcp1, Tpi1, Tra2a, Trim27, Tubb6, Ubc, Ucp2, Uqcrb, Usp39, Vamp8, Vim, Vkorc1, Wdr6, Wnk1, Xist, Ybx3, Ywhab

Gene list: E2F2 KD MOUSE GSE24594 CREEDSID GENE 474
Study: GSE24594
